Organism: Homo sapiens
Source: Enrichr library Disease Perturbations from GEO
Set type: genes differentially expressed in disease samples or models against controls
Resource: http://www.ncbi.nlm.nih.gov/geo/

Up-regulated or higher (255):
ACTB, ACTG1, ADAR, ALDOA, ALPL, APEX1, APOC1, APOE, ARF3, ARPC1B, ASAH1, AZIN1, B2M, C1QB, CBX3, CCND2, CCT3, CCT6A, CCT8, CD52, CD53, CD74, CD9, CDK2AP1, CENPA,
CHI3L1, CHIT1, CKS1B, CLIC1, CRIP1, CSTB, CTSC, CTSH, CXCL9, CXCR4, CYAT1, CYBA, CYBB, CYCS, DPYSL2, DSP, EEF1A2, EEF1B2, EEF1D, EEF1G, EEF2, EIF3B, EIF3CL, EIF3D, EIF3K,
EIF4A1, EIF4EBP2, EMG1, ENO1, ERP29, ETV5, FBL, FBP1, FLNA, FTH1, FTL, GABARAPL1, GAPDH, GARS1, GGCT, GIP, GPNMB, GPX1, GPX2, GSTP1, GTF2IP1, GUSBP11, H2BC12, HLA-A, HLA-C,
HLA-DMB, HLA-DPA1, HLA-DPB1, HLA-DRA, HLA-F, HMGN1, HNRNPA1, HSP90AB1, HSPD1, HSPE1, IER2, IFI16, IFI27, IFI30, IFITM1, IFITM3, IGHA1, IGHG4, IGHM, IGKC, ISG15, JCHAIN, JUP, LAPTM4B, LAPTM5,
LASP1, LDHB, LIPA, LOC100133583, LOC100290036, LOC100510519, LOC642817, LYZ, MCL1, MCM7, MIF, MKRN1, MLEC, MMP9, MSH2, MSN, MT1A, MT1E, MT1F, MT1H, MT1M, MTHFD2, MX1, MYBL2, NAP1L1,
NDUFAB1, NME1-NME2, NME2, NONO, NSMAF, NUCLEOLIN, PAICS, PARP1, PDPN, PFN1, PGAM1, PGD, PGK1, PHB2, PIM1, PIM2, PLOD1, POU5F1P3, PPIA, PRDX1, PROM1, PSAP, PSMB4, PTBP1, PTMA,
PTPN12, PYGB, RAC1, RACK1, RBM3, RNF44, RNPEP, RPL10, RPL10A, RPL11, RPL12, RPL13A, RPL14, RPL18, RPL18AP3, RPL19, RPL21, RPL22, RPL23, RPL27, RPL27A, RPL28, RPL29, RPL30, RPL31,
RPL34, RPL35, RPL36A, RPL37, RPL38, RPL4, RPL5, RPL6, RPL7, RPL8, RPL9, RPLP0, RPLP1, RPLP2, RPS10, RPS13, RPS14, RPS15, RPS15A, RPS16, RPS17, RPS18, RPS19, RPS2, RPS21,
RPS23, RPS24, RPS27A, RPS28, RPS3, RPS4X, RPS5, RPS6, RPS7, RPS8, RPS9, RPSA2, S100A10, SAT1, SDCBP, SEC61G, SERPING1, SET, SFI1, SLC25A3, SLC25A6, SNORA21, SNRPB, SNRPD2, SNRPF,
SNRPG, SOD1, SOX4, STOM, TCEA1, TCL1A, TFAP2C, TMSB10, TMSB4X, TPT1, TRAC, TRIM2, TRIM28, TSPY3, TUBA1A, TUBB, TXN, TXNRD1, TYROBP, U2AF1, UBD, UNG, UPP1, UQCRH, VAMP8,
XBP1, YWHAB, YWHAH, ZNF146, ZNF217

Down-regulated or lower (345):
ABHD2, ACOT13, ACR, ACRV1, ACTA2, ACTL6A, AGPS, AIMP2, AKAP3, AKAP4, ALDH1A1, ALDH1A2, ALG8, ANKRD7, AP3S1, APOA1, AQP5, ARF1, ARF4, ARL2BP, ARL4A, ARPC2, ART3, ATG9A, ATP2A2,
ATP6V1F, ATP9A, ATXN2L, BAG1, BAG6, BNIP3L, BSCL2, BUD31, C1D, CADM1, CALM2, CANX, CASC3, CCIN, CCNA1, CCT2, CCT6B, CCT7, CD99, CDKN3, CEP43, CETN3, CIRBP, CITED1, CKB,
CKS2, CLDND1, CLEC3B, CLU, COIL, COPE, COPS3, COPS5, COX7A2, COX7C, CPE, CPT1B, CRAT, CREM, CRISP2, CRY1, CRYBG3, CSNK2A2, CSNK2B, CUL1, CYB5R1, CYB5R3, DAD1, DAZL, DBF4,
DBI, DECR1, DESI2, DGCR6, DHX30, DLK1, DNAJA1, DNAJB1, DNALI1, DR1, DRG1, DXO, DYNLL1, DYNLT1, DYRK3, EIF2B2, EIF4A2, EIF4G2, EIF5, ELF2, ELOB, ELOC, ELOVL5, EPB41L3, EPPIN,
EPS15, FBXO7, FKBP6, G3BP2, GABARAP, GABARAPL2, GAGE12C, GAGE13, GAGE8, GAPDHS, GET1, GGTLC1, GLT8D1, GMPS, GNAS, GPS2, GPX4, GSTA1, GSTM3, GTF2A2, GYG1, H2AC18, H2AC7, H4C3, HADHA,
HAGH, HAX1, HBA1, HBB, HINT1, HIPK1, HMGB2, HMGCS2, HMGN2, HPRT1, HSBP1, HSP90AA1, HSPA1L, HSPA2, HSPA4L, HSPA5, IFT88, IGFBP7, INHBB, INPP1, INSL3, ISCU, IZUMO4, KARS1, KDM1A,
KDM3A, KDM5B, KHDRBS3, KIF2A, KIF5C, KIFAP3, KPNA2, KRT10, KTN1, LAMP1, LAPTM4A, LDHC, LGALS1, LOC81691, LSM3, MAP1LC3B, MAPRE3, MEA1, MLF1, MPC2, MROH7, MTMR6, MYH11, MYL12B, MYL6B,
NBPF9, NDUFAF3, NDUFC1, NDUFS7, NEK4, NELFE, NPTN, NRDC, NUP155, NUP188, ODC1, ODF1, ODF2, PABPC1, PABPC4, PALLD, PCYT2, PDE1A, PDHA2, PDXK, PEA15, PEG3, PENK, PFDN5, PFKP,
PI4KAP2, PIAS2, PIBF1, PINK1, PITRM1, PJA2, PLAAT3, PLK2, PMS1, POLB, POLR2I, PPM1G, PPP1R7, PPP6C, PRM1, PRM2, PRPS2, PSMA6, PSMC1, PSMC5, PSMD2, PSMD6, PSMG1, PTGDS, PTPA,
PTTG1, PTTG1IP, RAB11FIP5, RAB1A, RAE1, RAN, RBP1, REEP1, RFPL3S, RNASE1, RNF19B, RNF6, RPL37A, RPS29, RRAGA, RTN4, RUVBL2, RYBP, SCCPDH, SCRG1, SDHA, SEPTIN10, SEPTIN9, SERPINA5, SERPINB6,
SERPINE2, SERPINF1, SETD3, SF3B2, SH3GL3, SHOC2, SKP1, SLC25A46, SLC2A5, SLC30A1, SLC7A5, SMARCA1, SMARCA2, SMCP, SNX3, SOX5, SOX9, SPA17, SPAG5, SPAG6, SPARC, SPARCL1, SPATA31C1, SPINK2, SPINT2,
SRP14, SRP9, SSX4, STAR, STAT4, STIP1, SUGP2, SYCP1, SYNGR4, SYPL1, TADA3, TAF10, TAF9, TBL2, TBP, TBPL1, TCFL5, TDRD7, TECR, TEKT2, TEX30, TIPARP, TKTL1, TLE4, TLE5,
TLK2, TMEM59, TNP1, TOB1, TOMM34, TPGS2, TPR, TRAPPC8, TRIM13, TRIM37, TRIP12, TSC22D1, TSPYL5, TSSK2, TTK, TUBA3C, TUBA3D, TUBB4B, TUBG1, UBA2, UBB, UBC, UBE2D2, UBE2M, UBE2S,
UPF3A, UQCRQ, USP1, USP11, USP32P1, UTP18, UTRN, VAPA, VCY, VDAC2, VDAC3, VIM, VPS26A, YBX1, YBX3, YPEL1, YWHAQ, ZCCHC14, ZMYND10, ZPBP

Set: testis seminoma DOID-5842 human GSE8607 sample 623
Study: GSE8607
